# CPC013 MCF7 24H-s1175-10.0

Organism: Homo sapiens
Source: Enrichr library LINCS L1000 Chem Pert
Set type: genes differentially expressed after treatment with a drug or compound
Resource: https://clue.io/

Up-regulated or higher (114):
NRSN2, LMO4, CDKN2D, APEH, MRM1, MELK, ITSN2, GTF2H3, PTPRJ, GCFC2, DSG2, DTL, PKP3, COPS7B, CCDC144A, SHC1, ACSF2, CRISP1, AKR1C2, HSPH1, C21orf91, PPIG, KDELR3, ARHGAP22, NRTN,
HAUS5, CLU, NPAS1, NCKAP1, CDC14B, KCNK5, ARHGAP33, DST, OGFOD1, IQGAP1, CFH, COPS8, COPZ2, PXMP2, CAMK2B, ADCY9, ISG20, KIF15, PLS1, CLEC4A, DKFZP434A062, IFT122, GTF2F1, ABL1, LAPTM5,
CYP2A7P1, ARHGAP19, AGPAT5, CRYZ, APIP, PKLR, CCL17, CEP68, H2BC5, ADCYAP1, MIA2, CNKSR1, DICER1, ENSA, GRM4, BLCAP, NRG1, PRDX3, KLK2, POU5F1P4, FRS2, ELP4, ANXA2P1, CHD5, ZNF586,
IGHM, BIRC2, SMYD3, AKT1, PTGES, TBX10, C1QB, OR2J3, CLASP2, DUSP10, VWA7, ELK1, NQO2, SOX11, RNF34, AKR7A2, PAGR1, CHMP1B, KDM6A, H3-3B, CFAP410, DNMT3L, INVS, CAPN1, PROS1,
ESR1, ADH5, CDH6, TRIM13, CCNA2, SYNRG, HBS1L, FERMT2, KLHL21, AKIRIN2-AS1, CA3, ETV2, CRHR2, HBB

Down-regulated or lower (108):
CLPTM1, PRKACA, C2, ELP1, HPGDS, EED, HLA-DMA, ATP2C1, GRIA3, BCLAF1, CTTN, NR2E3, MNAT1, HAND2, DUSP1, FEV, QTMAN, SMNDC1, GDI2, CFLAR, NRAS, ZNF132, ELP5, FTCD, FRMD4B,
GOLGA6A, DDX6, ARFIP1, FER1L4, CENPN, ACKR1, PVR, RPS6, APBA2, CCN2, CAPN2, PSMG1, NUBP2, ZNF274, GAS2L1, CBS, CHMP6, RAB3GAP1, DCAF8, ZMYM2, JMJD6, PECR, CPNE6, CCT3, HGFAC,
TSPAN4, TPD52L2, BAZ1B, DSCC1, CCDC40, TXNL4B, RRP8, CACFD1, ASTN1, CDC25A, ANKEF1, FOLH1, ARNT, AKAP13, FGF2, ASMT, FGFR2, DZIP3, MRPL19, RFC2, BTC, ATG2B, TMCO1, TJP1, BZW1,
GATA3, ST3GAL5, ESS2, GART, EPB41L1, ACAT1, MACF1, PLK1, DNAJC4, DPP6, PAICS, GABRG2, FYN, HIF1A, ARF1, RFX5, GFER, BAZ2A, CHTOP, POP4, MAOB, GPC4, CCL5, HLA-DRA, GFRA3,
KIAA0753, GABRQ, TRIB1, EHMT1, LPGAT1, HOXA10, GABBR1, CNOT4
